Organism: Homo sapiens
Source: Harmonizome dataset Tahoe Therapeutics Tahoe 100M Perturbation Atlas
Set type: drug perturbation
Association: gene-drug perturbation associations by differential expression of gene following drug perturbation
Measurement: gene expression by RNA-seq

Increased expression (100):
- AKAP12 (A-kinase anchoring protein 12)
- HSP90AB1 (heat shock protein 90 alpha family class B member 1)
- FMN1 (formin 1)
- CRH (corticotropin releasing hormone)
- THSD4 (thrombospondin type 1 domain containing 4)
- VEGFA (vascular endothelial growth factor A)
- RPS12 (ribosomal protein S12)
- TPT1 (tumor protein, translationally-controlled 1)
- MAP3K1 (mitogen-activated protein kinase kinase kinase 1)
- SPTBN1 (spectrin beta, non-erythrocytic 1)
- TIMP3 (TIMP metallopeptidase inhibitor 3)
- SEPTIN9 (septin 9)
- HSPA8 (heat shock protein family A (Hsp70) member 8)
- DNMBP (dynamin binding protein)
- RPS6 (ribosomal protein S6)
- MYO6 (myosin VI)
- LRRFIP1 (LRR binding FLII interacting protein 1)
- FAM13A (family with sequence similarity 13 member A)
- PLAT (plasminogen activator, tissue type)
- B2M (beta-2-microglobulin)
- MEF2A (myocyte enhancer factor 2A)
- NFAT5 (nuclear factor of activated T cells 5)
- MEIS2 (Meis homeobox 2)
- HDGF (heparin binding growth factor)
- RPL3 (ribosomal protein L3)
- HNRNPU (heterogeneous nuclear ribonucleoprotein U)
- ITPRID2 (ITPR interacting domain containing 2)
- MYH9 (myosin heavy chain 9)
- CSDE1 (cold shock domain containing E1)
- HIVEP2 (HIVEP zinc finger 2)
- RPL4 (ribosomal protein L4)
- DST (dystonin)
- NPM1 (nucleophosmin 1)
- PSD3 (pleckstrin and Sec7 domain containing 3)
- ENAH (ENAH actin regulator)
- NFE2L1 (NFE2 like bZIP transcription factor 1)
- TPST1 (tyrosylprotein sulfotransferase 1)
- SP100 (SP100 nuclear body protein)
- ANO6 (anoctamin 6)
- SENP6 (SUMO specific peptidase 6)
- RPL7A (ribosomal protein L7a)
- HIP1 (huntingtin interacting protein 1)
- MMP2 (matrix metallopeptidase 2)
- SLITRK6 (SLIT and NTRK like family member 6)
- PLPP1 (phospholipid phosphatase 1)
- IGFBP5 (insulin like growth factor binding protein 5)
- STAT1 (signal transducer and activator of transcription 1)
- PTPRE (protein tyrosine phosphatase receptor type E)
- RPS3 (ribosomal protein S3)
- CPNE8 (copine 8)
- RPS2 (ribosomal protein S2)
- PPFIBP1 (PPFIB scaffold protein 1)
- GPBP1 (GC-rich promoter binding protein 1)
- SFTPA2 (surfactant protein A2)
- SCG2 (secretogranin II)
- SMURF2 (SMAD specific E3 ubiquitin protein ligase 2)
- SOS1 (SOS Ras/Rac guanine nucleotide exchange factor 1)
- SMARCC1 (SWI/SNF related BAF chromatin remodeling complex subunit C1)
- ATP13A3 (ATPase 13A3)
- MACF1 (microtubule actin crosslinking factor 1)
- ELL2 (elongation factor for RNA polymerase II 2)
- PARP14 (poly(ADP-ribose) polymerase family member 14)
- RPL37 (ribosomal protein L37)
- IFI44L (interferon induced protein 44 like)
- ANTXR1 (ANTXR cell adhesion molecule 1)
- PPP1R15A (protein phosphatase 1 regulatory subunit 15A)
- CTSB (cathepsin B)
- RPS17 (ribosomal protein S17)
- COL4A1 (collagen type IV alpha 1 chain)
- IGF2BP3 (insulin like growth factor 2 mRNA binding protein 3)
- SPARC (secreted protein acidic and cysteine rich)
- NACA (nascent polypeptide associated complex subunit alpha)
- ST6GALNAC3 (ST6 N-acetylgalactosaminide alpha-2,6-sialyltransferase 3)
- RPS8 (ribosomal protein S8)
- UACA (uveal autoantigen with coiled-coil domains and ankyrin repeats)
- RIGI (RNA sensor RIG-I)
- EXT1 (exostosin glycosyltransferase 1)
- LPP (LIM domain containing preferred translocation partner in lipoma)
- DNM3 (dynamin 3)
- TLK2 (tousled like kinase 2)
- FXR1 (FMR1 autosomal homolog 1)
- TPM3 (tropomyosin 3)
- IGFBP3 (insulin like growth factor binding protein 3)
- PALM2AKAP2 (PALM2 and AKAP2 fusion)
- SYNCRIP (synaptotagmin binding cytoplasmic RNA interacting protein)
- PRKAR1A (protein kinase cAMP-dependent type I regulatory subunit alpha)
- APP (amyloid beta precursor protein)
- RPL27 (ribosomal protein L27)
- SMG6 (SMG6 nonsense mediated mRNA decay factor)
- DGKH (diacylglycerol kinase eta)
- MYCN (MYCN proto-oncogene, bHLH transcription factor)
- DNAJC5 (DnaJ heat shock protein family (Hsp40) member C5)
- PDE3A (phosphodiesterase 3A)
- RSL1D1 (ribosomal L1 domain containing 1)
- EIF1 (eukaryotic translation initiation factor 1)
- PCBP3 (poly(rC) binding protein 3)
- SRRM2 (serine/arginine repetitive matrix 2)
- MDM2 (MDM2 proto-oncogene)
- SLC2A3 (solute carrier family 2 member 3)
- CAMK1D (calcium/calmodulin dependent protein kinase ID)

Decreased expression (100):
DDX1, IGF2, TRIB2, VCL, RBMS3, HSPA5, VIM, SYT1, ZSWIM6, GAPDH, TLE4, LINGO2, PCDH9, RPL35A, LOC112694756, MBD5, TMSB10, HSP90B1, LUC7L3, DLC1, SCN9A, P4HB, CEMIP, PDZRN3, LRFN5,
ANKHD1, LSAMP, DACH2, CDH10, KCNQ5, GBE1, TMTC2, ZNF804A, MBNL2, PAN3, NRG1, TAS2R14, CADM2, HDLBP, MORF4L2, PLCB1, UNC5C, FRMD4A, ACBD6, DSCAM, NME2, RPS27A, RPTOR, ZC3H15, DTNA,
GMDS, TIMP2, CDC27, AP3B1, RNF150, NCAM2, DDR2, EGR1, ZNF638, SLC8A1, CCDC47, KDM4B, IL1RAPL1, PTPRD, HNRNPH1, TRPS1, ARF1, VDAC1, RC3H1, RFC3, IARS1, KIF21A, PHLDA1, HMGB2, TENT4A,
AEBP2, COPB2, NCOR1, MAPK10, ADGRL3, LRBA, INTS6, COPS2, NALF1, CANX, RBM25, MAP2K4, MON2, RAB5A, BIRC6, WDR26, LMNA, MAP3K13, RPLP1, AGO2, KDM3A, FGF14, SDK1, CPED1, PRH1

Gene set: Adagrasib_CHP-212
Adagrasib perturbation in CHP-212 cell line (Tahoe Therapeutics)
